Everolimus
Homo sapiens, Enrichr library LINCS L1000 Chem Pert Consensus Sigs

Set type: genes differentially expressed after treatment with a drug or compound
Resource: https://maayanlab.cloud/sigcom-lincs/#/Download

Up-regulated or higher (241):
ABCC3, ACTA2, ACTN1, ADGRG6, AKAP9, AKR7A2, AKT3, ALCAM, ALDH1A3, AMIGO2, AMOTL2, APOD, ARMCX1, ARMCX2, ASPM, ATP5MC2, ATP9A, ATXN1, BAMBI, BAZ2B, BEX3, BNIP3L, BTG1, C2CD5, CALCOCO1,
CAMK2N1, CCDC28A, CCL5, CCN1, CCN2, CCNG2, CD44, CD55, CD9, CD93, CDC42EP3, CDCA4, CDH13, CDK19, CDKN1B, CENPF, CEP68, CHMP4A, CIRBP, COCH, COQ8A, CREBL2, CRIP2, CTDSP1, CTSD,
CUL4B, CYTH1, DAAM1, DAPK1, DKK1, DLC1, DLK1, DNMBP, DPYSL2, DUSP4, DUSP6, EDN1, EEF2, EFEMP1, EFNA1, EGR1, EGR2, EGR3, EIF3F, EIF3L, EIF4B, ERBB2, F2R, F2RL1, FBN2,
FCGBP, FN1, FOSB, FOXN3, FOXO4, FRAT1, FSTL1, GABARAPL2, GABRP, GALC, GLG1, GNAS, GOLGA8H, GPR137B, GPX4, GRN, GSN, HBP1, HDAC5, HDAC6, HGSNAT, HMGA2, HMGB2, HMGN2, HMMR,
HSD17B11, HTRA1, ID1, ID2, ID3, ID4, IER2, IER5, IGF1R, IL2RG, IMPDH2, INHBA, IRS1, IRS2, ITGB5, JARID2, JMJD1C, JUND, JUP, KBTBD2, KDM3A, KIF20A, KLF10, KLF7, KLHDC2,
LBH, LDOC1, LMO2, LOXL2, LPCAT1, LRP10, LTBP2, LTBP3, LXN, MACF1, MAFF, MAGED1, MARCKS, MARCKSL1, MDK, MFGE8, MGP, MNT, MPDZ, MYBL1, MYC, MYH9, NAP1L1, NBR1, NDUFB1,
NEDD9, NEK9, NFKBIA, NME3, NOP53, NRGN, NRP1, NT5E, NUSAP1, ORAI3, OXTR, P4HTM, PABPC3, PAN2, PAPSS2, PBXIP1, PCMTD2, PDCD4, PDGFC, PDGFD, PFDN5, PGLS, PHLPP1, PIGP, PIGV,
PIK3IP1, PLCG2, PLK2, PNRC1, POLD4, PRAF2, PROM1, PSIP1, PTGER4, RELB, RGS10, RIN2, RNF130, RPS6KA5, SCAND1, SDC4, SFRP1, SGK1, SH3BGRL, SLC25A6, SLC2A10, SLC35E2B, SLC38A10, SNCA, SORL1,
SOX11, SOX4, SPARC, SPOCK1, STMN1, TCF4, TCF7L1, TGFB1, TGIF1, THBS1, TIMP1, TIMP3, TIPARP, TLE4, TMEM230, TMEM50A, TMSB15A, TP53, TPM1, TPM2, TPP1, TRAPPC6A, TRIB2, TRIM8, TRIOBP,
TRMT5, TST, TUBA1A, TXNIP, USP11, VEGFC, WASF2, WDR13, WDR45, WDTC1, WEE1, WNK1, YPEL1, YPEL5, ZFP36L1, ZNF217

Down-regulated or lower (237):
ACAT2, FAM162A, RAP1GDS1, ORC5, TCP1, RIOX2, MAGEA3, DNAJA2, TBCE, TRIB3, BAG2, ME1, GPM6B, MTHFD2, CDS1, HSD11B1, TMEM126B, UCHL3, TPD52, DHCR7, POLR3G, CHCHD3, HSPD1, GAL, LMO4,
HSPA14, MLLT11, ANK2, HSPA4L, SLC31A1, TRIAP1, AKAP12, PREPL, PDHX, POLR3B, HSPH1, ATF5, IFRD1, ARG2, MRPL48, DDX39A, SORD, DBI, EEF1E1, GGCT, SLC7A1, PDSS1, TMEM100, PIR, PLA2G2A,
EIF4EBP1, CFB, PYCR1, NAMPT, TENT5C, IDH1, CEBPG, HIGD1A, TUBGCP4, QPRT, CACYBP, IPO5, CXCL14, FADS2, DKC1, IDI1, MRTO4, CYC1, NOP16, PNO1, EIF2S2, RRP15, HK2, NAA15, SLC2A6,
IDH3A, CFH, SHMT2, KIF1A, ABCG2, COPS4, NELL1, CYP51A1, SLC39A14, MRPS7, SLC3A2, LTF, VLDLR, CSTA, SLC1A3, MRPL42, NEFH, HSPE1, FASTKD1, STMN2, PAK1IP1, C1S, CBS, BRIX1, SPATS2L,
MRPS30, DHCR24, POMP, MRPL3, C1R, DHRS2, KCND3, AIMP1, JMJD6, MOCOS, RPP40, SLC7A11, ACACA, TSR1, SLC5A6, SPON1, EDNRB, RCHY1, MMP12, AMD1, AGT, PSAT1, ALDOC, PHGDH, EIF5,
PSMD11, PLTP, RAB5IF, DLD, SIAH2, FADS1, PSMD14, SYBU, FKBP14, PPIF, PITX1, MRPS12, MECOM, SLC25A46, EIF3J, DNAJB1, ITGAE, SUCLA2, HSPB8, TUBG1, MSMO1, RETREG1, MFAP4, SRP72, FASN,
BCAT1, MAK16, ASNS, EXOSC8, SLC7A5, CD320, TIMM17A, PWP1, IFRD2, WDR3, MT1M, TIMP4, LRIF1, ENOPH1, PSPH, PEX3, COPS2, ELOVL6, DDIT3, XPOT, ADA, FKBP5, STEAP1, TRIM36, TIGAR,
CHL1, SNRPA1, DDIT4, CCDC59, MRPL19, FOXF1, NDC1, TFRC, CENPX, SRPRB, LRP8, CTH, SCD, CYB5R1, PSMG1, SLCO4A1, CHORDC1, S100A2, DCTPP1, SCARB1, EIF5A, HSPA9, SERPINF1, RABGGTB, CHAC1,
PRDX2, PSMD12, PLS1, HMGCS1, NDUFAF4, TIPIN, IFI30, UCHL5, SLC25A12, SLC2A5, S100A9, DNTTIP2, PCK2, NAT1, NOLC1, ZC3H15, EBP, CCDC86, GLRX2, GOT1, PVALB, HMOX1, NOC3L, NME1, DDX21,
ACSL1, FAH, ASNSD1, BNIP3, GCLM, ASS1, PGC, WDR12, NUPR1, TIMM44, S100P, LRRC59
